# estradiol_mouse_mammary cells_GSE46116_ligand:117

Organism: Mus musculus
Source: Enrichr library Ligand Perturbations from GEO
Set type: genes differentially expressed after treatment with a ligand
Resource: http://www.ncbi.nlm.nih.gov/geo/

Up-regulated or higher (390):
1110059G10Rik, 1500002K03Rik, Cfap299, 1700009J07Rik, Efcab15, 1700065D16Rik, 1700109H08Rik, 2210039B01Rik, 2210418O10Rik, 2310030G06Rik, 2310031A07Rik, 2310039F13Rik, Zfp979, 2700079J08Rik, Resf1, 2900019E01Rik, Cep15, 4833419G08Rik, 4930406D18Rik, 4930429D17Rik, 4930592A05Rik, 5830416I19Rik, 5830432E09Rik, 6030422H21Rik, 6530403G13Rik,
Zfp626, 9030419F21Rik, 9030622M22Rik, 9130009I01Rik, Slc10a2, 9330118A15Rik, 9430030N17Rik, 9430098F02Rik, 9630010G10Rik, A130014A01Rik, Washc4, A430081F14RIK, A730082K24Rik, A930013F10Rik, AA408213, Ache, Ackr3, Acot11, Actn2, Adgra1, Adrb2, Afap1l2, AI120166, AI428301, AI462521,
AI503316, AI987944, Akap9, Ambn, Ang2, Ankrd12, Ankrd52, Ankrd66, Apol8, Arl4d, Arrdc2, Atosa, Atp10d, Atp11c, AW047481, B230216N24Rik, BB166591, BB557941, BC003331, BC005561, BC022960, Bcl2l11, Bhlhe40, Blnk, Bmal1,
Bnc1, C030013E06Rik, Birc2, Zfp972, C77406, C79741, Cacna1c, Cadm4, Camk2b, Caskin2, Casp12, Cbr4, Ccdc117, Ccdc174, Ccn2, Ccn5, Ccnj, Ccnl1, Ccp110, Cd2ap, Cdkn1a, Cdkn2aip, Cdr2, Cebpb, Celsr1,
Cenpe, Cenpq, Cep290, Cfap97, Clec5a, Clk1, Clk4, Cntln, Cops2, Cpeb4, Crebl2, Csrnp1, Cxcl10, Cyp39a1, D030002E05Rik, D030041H20RIK, D13Ertd666e, D530037H12Rik, D5Ertd301e, D7Ertd558e, Ddx28, Depdc7, Dnajb4, Dnajc3, Dstyk,
Dync2i1, Dynlt3, E030016H06Rik, Miso1, E230008J23Rik, Eea1, Eef1akmt2, Ehd4, Ehhadh, Emc2, Eppk1, Errfi1, Esco1, Esf1, Etfbkmt, F3, Fam171b, Fam229b, Fam43a, Fbxl21, Fkbp14, Fkbp3, Fos, Foxred2, Fscn2,
Fstl3, Gadd45g, Gas5, Glmn, Glt28d2, Gm14326, Gm15085, Gm17546, Gm20199, GM20249, Gm2381, Eif1ad6, Gm4076, Gm4924, Zfp994, Gm5141, Zfp975, Gm7072, Gm7967, Golga4, Gpbp1, Gpc2, Gpr146, Gpr155, Greb1,
Gsc2, Gse1, Haus3, Herpud1, Hgfac, Higd1c, Hmgn5, Hpdl, Hrct1, Hsd17b8, Hspa2, Hspa4l, Id2, Ifi202b, Ifi27l2a, Ift54, Ift74, Ighg2b, Il6ra, Insl6, Jade2, Jdp2, Kcns1, Kera, Kif5c,
Klf9, Klhl21, Klk1, Klrc3, Knl1, Krr1, Krtap16-1, L2hgdh, Large1, Ldlrap1, LOC100503244, LOC100504348, LOC100505173, LOC552902, LOC74457, Loxl4, Luc7l3, Luzp1, Ly96, Lzts2, Malat1, Mapk1ip1, Mcf2l, Mef2a, Metrnl,
Micall1, Midn, Mt4, Mterf1a, Mturn, Mtx2, Muc2, Mup2, Nab2, Naip5, Nckap5, Ndel1, Neat1, Nemf, Net1, Nfkbia, Nhlrc3, Niban1, Nipal1, Nkiras1, Nkpd1, Nmnat1, Nsrp1, Nudt7, Nutm1,
Nxpe3, Obp1a, Ogn, Pakap, Parp16, Pcmtd1, Pdk4, Pdxp, Per1, Per2, Pex26, Pfkfb3, Pgpep1, Phf21b, Pik3r1, Pim1, Pim3, Plcd3, Plekhg3, Plin4, Plxna2, Pmepa1, Polr1has, Ppig, Ppil4,
Ppp4r3b, Ptgs1, Ptpn1, Ptpn4, Pyroxd1, Rab20, Rab26os, Rabep1, Rars2, Rasa2, Rassf8, Rhou, Rida, Rnf6, Rock1, Rrm2b, Rsf1, Samd9l, Scai, Scfd1, Scube2, Sdc4, Serpine1, Sgk1, Sh3bgrl,
Sh3bp2, Shb, Shpk, Sik1, Skil, Slc12a2, Slc25a33, Smc2, Smug1, Sned1, Snord47, Snrk, Socs3, Sox9, Spata1, Sphk1, Spsb1, Srp19, Srp54b, Ssb, St6galnac4, Suox, Synpo, Tap2, Tcp11l2,
Tead4, Tektl1, Tent5b, Tfam, Tgfb2, Tgm2, Thbs2, Thoc2, Tiparp, Tmem170b, Tmem86a, Tmf1, Tns1, Tnxb, Tprn, Trim24, Trim56, Trim63, Triobp, Tsc22d3, Tsga13, Tsku, Ttpa, Twnk, Tyw5,
Uba5, Ube2d2b, Ube2v2, Ubl3, Upf3b, Usp2, Usp34, Vasn, Vdr, Vegfa, Vps37b, Wfs1, Ypel2, Ythdc1, Zc3h12c, Zc3h13, Zer1, Zfp119a, Zfp160, Zfp36, Zfp433, Zfp51, Zfp52, Zfp62, Zfp664,
Zfp677, Zfp758, Zfp781b, Zfp930, Zfp935, Zfp936, Zfp946, Zfp948, Zfp959, Zfp960, Zmiz1, Zfp932, Zfp445, Zng1, Zup1

Down-regulated or lower (210):
Dipk2a 1500015A07Rik Pierce1 1700012B07Rik 1700122O11Rik Chct1 2310007J06Rik 2610206C17Rik 3000002C10Rik 4930420G21Rik 4930471E19Rik 4930551A22RIK 4930573G07Rik 4933433G08Rik 4933437G19Rik 5033430I15Rik 5730403I07Rik 5730409N24Rik 6330415B21Rik 6720468P15Rik 8430436C05RIK 9130231A04Rik 9930012K11Rik A130009I22Rik Abcc3
Actg2 Adamts1 Ahr AI467606 AI837181 Aip Ajuba Akr1c14 Alpk1 Ankrd1 Apln Apof Arc Areg Artn Atoh8 AU015105 AU021760 Bambi BC022687 BC028777 BC030867 Bpifb3 C77534 C79246
Calhm6 Ccn1 Ccn4 Cdc42ep2 Cdc42ep3 Cers3 Ces2g Chac1 Cited2 AIM1 Csf2 Csn1s1 Ctxn1 Cxcl3 Cyp2b9 D6Ertd527e D7Ertd661e Dbp Dlx2 Dph1 Dusp14 Dusp6 Dynap E030011O05Rik E330013P04Rik
Efhb Elmo3 Epha2 Ereg Fam110a Fam169a Fcgbp Fcmr Fgf21 Folr1 Fosl1 Gabrr1 Garem2 Gas1 Gata3 Gbx1 Gdnf Gfra4 Gjd4 GM10083 Gm1140 Gm21953 Gm17227 Gm19966 Gm5142
Gm7444 Gm8579 Gper1 Gpr179 Grwd1 H1f2 H4c8 Hbegf Hcar1 Hoxb8 Hoxd9 Id3 Ier3 Ier5 Ift70b Il31 Irak2 Irs1 Jun Kcnn2 Kcnq1 Klf10 Klf6 Krt33b Lipt1
LOC497255 Lyg1 Mamld1 Man1c1 Mars2 Mid1ip1 Mlc1 Myc Mylip Nfkbie Noct Nop2 Noxred1 Nppb Nuak2 Oaf Otud1 Pax5 Pcgf1 Pdha2 Phlda1 Plaur Plk2 Pparg Ppp2r5d
Prima1 Prmt5 Prrx2 Prss22 Psma8 Psors1c2 Ptgs2 Ptx3 Rapsn Rasip1 Rbpj Rcc2 Retnla Rnd1 Rnf31 Rnf39 Rps19-ps3 Rpusd1 Ruvbl2 S100a5 Saa4 Scaf1 Serpina1a Sertad1 Sft2d3
Shank3 Slc25a18 Slurp1 Smad6 Smagp Smtn Snai2 Socs5 Spaca1 Sprr2i Spry1 Styk1 Sult2b1 Syde1 Tacr3 Tfap4 Tgif1 Thbd Thbs1 Thoc5 Thy1 Tie1 Tlr13 Trav12d-1 Tsc22d2
Tspyl2 Ubald1 Uqcrc1 Usp17la Usp9y Vat1 Vmn2r26 Zfp36l1 Zfp687 Zfp418

Study: GSE46116
